Organism: Homo sapiens
Source: Enrichr library RNA-Seq Disease Gene and Drug Signatures from GEO
Set type: genes differentially expressed between conditions of a GEO RNA-seq study
Resource: http://www.ncbi.nlm.nih.gov/geo/

Up-regulated or higher (497):
APLP2 STK40 SLC7A11 RP11-641D5 MAFG TET1 USP48 CMPK1 ATP2A3 SLC25A5 LIMS1 TMED9 TKT MSN ATP5IF1 ELOVL6 WASF2 GALNT5 THOC2 CNBP SRSF10 MBNL1 G3BP2 TFRC FAM178B
HSP90B1 SRP9 CCT6A GSR EHBP1L1 DHCR7 MT-ND4L TPT1 P4HB CKB AP2A1 BAZ1B HBA2 MT-ND5 TBL1XR1 PGD SERF2 LDHA MTRNR2L8 PCBP2 NEMP1 RPLP0 ANXA1 DOT1L FDPS
DAZAP2 EEF1B2 RPS20 KDELR2 ARPC1B MAPK1 DAZAP1 PTBP3 RBMX VDAC2 RUVBL2 SH2B3 RPS5 GIGYF1 PPP2R5C CDC42BPA SMYD3 RP11-231C14 LSM4 YES1 TGFB1 CDCA8 RPL36 HNRNPH1 HSPG2
TRAM1 LCP1 PTPRC IPO7 ATP2A2 HMGN2 DHCR24 ADAMTSL4 HCFC1 AKT1 SPTA1 LENG8 ATP5MC3 PSMC2 EIF4H PHF19 FTH1 CBL ILF3 CDC20 OAZ1 CCNL2 LRIF1 HSPA9 NDUFS7
VASP RPS25 ALDOC GFPT1 LAPTM5 EPRS1 ESYT1 KRT18 TNPO1 EGR1 BAG6 UQCRH DNAJB6 MRFAP1 SRSF2 CCT8 CD164 KRT8 KHSRP SF3A3 RCC2 STAT5A KCNH2 GOLGA8A TALDO1
TAF15 WDR26 SDF4 RPS27A MEF2C RCOR1 LBR RPL28 HINT1 MACF1 PIEZO1 PDAP1 KRT19 ATP13A3 ATP6V0A1 DDOST NAMPT DYNC1H1 RP11-872D17 USP20 KIF2C FDFT1 HNRNPA2B1 EEF1D COPB2
ATP6V0B GPBP1L1 CEP85 STMN1 MTDH KDM1A FERMT3 TMPO HNRNPA3 RRM2 SUB1 VDAC1 RAVER1 SRSF5 GTPBP2 CYP51A1 SLC38A2 ITGB1 ASNS HP1BP3 FAM168B RPRD1A RACK1 RPS15A RPS28
COPB1 TMC6 SAMSN1 EPB41 MYH9 PSAP UBC DDX5 CBS CYCS GHITM DCP2 CAP1 FASN GATAD2A NASP HNRNPU STT3B GAGE2E CPED1 RPL27A DDIT4 SNHG32 HNRNPA1 BTBD1
MOB1B YBX1 MSH2 GSE1 YARS1 EBP RNF138 MSMO1 NCKAP1 SLC4A2 UBE2D3 EEF2 MARS1 ACTR2 RHOT2 PXN TARS1 FAM157A SMC4 GCLM FADS3 RPL36A H2AZ1 HMGCR RALY
ACSS2 ETNK1 HNRNPL SDF2L1 TUBB4B FAM78A INSIG1 RPSA ACAT2 CLTC H3-3A MT-ND6 CHML CALR RPS19 PTBP1 CENPF ABHD2 PRKAR2B PGK1 SCD LMAN1 SRRM1 SQLE GARS1
EIF2AK1 NUMA1 ZNF24 GTF2IP1 PTP4A2 KIF2A EEF1A1 STARD4 CCDC88A COPS6 HSPA5 ACTG1 CS LDLR MFGE8 STIL LASP1 LMNA MYB NUP188 ALDOA BSG IDI1 SRRT TLN1
RPS2 TMSB4X RANBP9 PDCD6IP ATXN2L SLC7A5 UBP1 G3BP1 STAU1 LSM14A TXNIP SND1 LONP1 H3-3B HBZ FLNA ELOVL5 OSBPL9 RPL8 MCM7 FSCN1 G6PD AKIRIN1 H2BC12L PRDX1
HIC2 TCP1 GAGE12J RP11-761N21 RPS17 MYO9B SLC29A2 PDIA6 SMARCA5 NRDC AGRN NDUFS5 PJA2 MCL1 CAPRIN1 SET TRAPPC8 TMEM259 GSTP1 XPO1 SPCS3 ZC3H11A PCBP1 VKORC1L1 CCDC71L
SRSF1 SFPQ WARS1 PPIL2 POR FAF1 RHAG PCSK9 PANK3 HSPB1 PFN1 VEGFA HNRNPUL1 DGCR8 RPS8 RAD21 HNRNPH3 NUDC PPIA STAT5B YWHAG LSS MIB1 HMGCS1 CPSF1
CDK6 RPL13 DOCK11 FADS1 CALU MINPP1 CCNG1 CLIC4 UPF1 VCL DDX3X IER2 NDC1 NET1 SF1 TPM3 LARS1 RPLP1 UROD HIPK2 MAP7D1 POM121C CBFB LMNB2 GDI2
UBA6 IRAK1 HNRNPLL TRIB3 DVL1 CD53 H1-2 PTGES3 ST6GAL1 ATP7A IARS1 ABHD17A CCNI RPL10 LMO2 RPL23A PNRC2 AFDN DDX21 FTL CSNK1A1 HNRNPAB DLD ODF2 ENO1
PYCR1 HNRNPK DDX17 MTHFD2 TXNRD1 SLC25A6 ATP6AP1 NUS1 SMARCA4 SPAG5 WDR1 UCHL5 SREBF2 LYN NSUN5P1 FLNB DBF4 TAPBP RPS9 IQGAP1 FUS NBEAL1 UBA52 HMGN1 HK1
GOLGA2 DDX39B RBBP4 SERBP1 ILRUN SPI1 MT-CO1 EIF2S3 POLD1 RPS23 XPOT CANX RPS18 STXBP5 RPL18A HNRNPD POM121 NME2 COTL1 YIF1B EZH2 PRDX6 ACLY NSD2 HBE1
ATP1A1 ACSM3 BCAT1 DOCK8 HNRNPR MDH2 GATA2 AGPAT3 TLCD4 ZMYM4 NDUFV1 GTF2I GNB2 MVD MAT2A EGFL7 LMNB1 RECQL4 GNB1 NACA NCAPG2 ARHGEF12 SLC1A5 ITPK1 ACTR3
ELP2 ISYNA1 CAPZA1 PHF10 AP000769 RPLP2 RPL11 P2RY1 PSMB2 PDIA4 RPS12 SORT1 ARF1 CDC42 FKBP8 CD46 SCARB1 GLUL CORO1C OGT HSPA1B HDAC7

Down-regulated or lower (497):
ABCE1, ABCF1, ABHD14B, ABL1, ABO, AC004057, AC027682, AC104389, ACSS1, ACTN4, ACY1, ADAR, AGPAT1, AHNAK, AHSA1, AIG1, AK4, ALAS2, ALDH1A2, ALG8, AMOTL1, ANAPC1, ANAPC5, ANK1, ANP32A,
ANP32B, ANXA2, AP2M1, APBA2, APOBEC3C, AQP1, ARRDC3, ARV1, ASIC4, ASPH, ATP5F1C, ATP5PB, ATP5PD, ATP5PO, BBS1, BCL2L1, BMP2K, BNIP3, BRK1, BTF3, BUB1, C1orf116, C1QBP, CABIN1, CALB1,
CALM2, CAPN2, CAST, CCAR2, CCND1, CCND3, CCT2, CCT3, CCT5, CD36, CDC23, CDCA7L, CDCP1, CDK4, CELSR2, CERS6, CFL1, CHCHD3, CHST11, CITED2, CLNS1A, CLTA, CMBL, CMIP, COL18A1,
COX6B1, CRKL, CRTAP, CSNK2A1, CSNK2B, CSRP1, CTCFL, CTD-2369P2, CTNND1, CTSB, CWC15, CXCL11, CYFIP1, DARS2, DCAF16, DDB1, DDX18, DDX19B, DDX27, DDX46, DHRS2, DHX9, DLK1, DMTN, DNAAF3,
DPM2, DUSP9, DYNLRB1, E2F4, EEF1A1P5, EEF1A2, EEF1G, EGLN3, EIF2D, EIF3A, EIF3CL, EIF3D, EIF3M, EIF4A1, EIF4A2, EIF4B, EIF4EBP2, EIF5A, ELF4, ENO2, ENPP3, EPHB6, EXOSC9, EZR, FAM89A,
FARSB, FAT1, FAXDC2, FEN1, FGF13, FOXO3, FTO, FXYD5, FYN, GAB3, GABRE, GAD1, GAGE1, GAGE2A, GAPDH, GATA1, GNAI3, GOLGA2P7, GRAMD1A, GSK3A, GSPT1, GTF3C6, GTSF1, GUF1, H3P6,
HBBP1, HBG1, HBG2, HDGF, HEMGN, HK2, HMBS, HMGA1, HOMEZ, HSP90AA1, HSP90AB1, HSPA1A, HSPA8, HSPD1, HSPE1, HSPH1, HTATIP2, HUWE1, ICAM2, IFITM3, IGFBP4, IK, ILF2, IPO9, IQSEC2,
IRF2BP2, ITGA2B, ITGA5, ITPRIP, KARS1, KDM3A, KEL, KIF21B, KRT10, LAPTM4B, LCP2, LGALS1, LIFR, LINGO1, LRPPRC, LRRC59, LRRC61, LRRC75A, LRRK1, LSM12, LTA4H, LTBP1, LYZ, MACC1, MAGEA9B,
MALT1, MANBA, MAP1A, MAPK1IP1L, MCAM, MCM10, MDC1, MDK, MEA1, METAP2, MGA, MGST1, MICAL2, MIEF1, MIMS2, MKI67, MME, MORC4, MPHOSPH10, MRPL16, MRPL21, MRPL40, MRPS18A, MT-ATP6, MT-CO2,
MT-CO3, MT-CYB, MT-ND2, MTATP6P1, MTHFD1, MTND2P28, MTND4P12, MTRNR2L12, MTRNR2L4, MTURN, MUC1, MUC4, MYO3B, MYO6, MYRF, NBPF14, NDRG1, NDST1, NEDD8, NEFH, NENF, NEO1, NFE2, NME1, NME1-NME2,
NMU, NNMT, NOL9, NOLC1, NOP14, NOP2, NOP56, NOSTRIN, NPIPP1, NPM1, NR2F2, NUCLEOLIN, NUP107, NUP214, OBSCN, ODC1, OLA1, OPTN, OR51B4, OR51B5, OTUD5, PA2G4, PABPC1, PAFAH1B1, PAICS,
PASD1, PCGF5, PDE11A, PDE4DIP, PDK1, PDLIM4, PEA15, PEDS1-UBE2V1, PFKFB4, PGAM1, PHACTR2, PHLDB1, PICALM, PIM2, PITPNA, PITX1, PKLR, PLCXD1, PLEC, PLEKHA2, PLXNA1, PNPO, POFUT4, POLR2A, PPA1,
PPIAP22, PPIF, PPIG, PPIL1, PPM1G, PPP1R14B, PPP1R16B, PRELID1, PREX1, PRF1, PRKCA, PRKDC, PRPF19, PRRC2C, PSD4, PSMD13, PSME3, PTGS1, PTK7, PTPN18, PTPRF, PYURF, RAB11FIP1, RAB27B, RAB7A,
RAD50, RAI14, RAP1B, RAP1GAP, RARS1, REEP6, RFC1, RFWD3, RHD, RNASET2, RNF130, RNF144A, RP11-10O17, RP11-466H18, RP11-468E2, RP11-673C5, RPL10A, RPL12, RPL13A, RPL17, RPL17-C18orf32, RPL19, RPL21, RPL23, RPL23AP42,
RPL24, RPL26, RPL29, RPL3, RPL32, RPL36AL, RPL37, RPL37A, RPL4, RPL41, RPL6, RPL7, RPL7A, RPN2, RPS10, RPS11, RPS14, RPS24, RPS27, RPS3, RPS3A, RPS4X, RPS6, RSF1, RSL1D1,
RUNX1, SAP130, SARNP, SCAF4, SCG3, SELENBP1, SERPINB6, SF3A1, SF3B2, SF3B3, SF3B4, SH2D2A, SH3BGRL3, SLC20A1, SLC25A23, SLC25A37, SLC29A1, SLC2A3, SLC35A4, SLC38A5, SLC39A8, SLC43A3, SLC5A3, SLC7A8, SLCO2B1,
SLIRP, SMARCE1, SMG7, SNPH, SNRPC, SNRPD2, SORD, SPARC, SPATS2L, SRP14, SSB, SSBP2, SSX2, STAR, STAT3, STIP1, SUPT16H, TARBP1, TBC1D1, TBC1D8B, TC2N, TCOF1, TES, TEX19, TGFBR1,
TGM2, TIMM23, TIMP1, TMA7, TMEM158, TMEM164, TMEM183A, TMEM273, TMOD1, TMSB10, TNNI3, TNS1, TNXB, TOMM34, TOMM6, TOP2A, TOP2B, TPM4, TPP1, TPTEP1, TPX2, TRIM27, TRIM28, TTC3, TUBA1B,
TUBA1C, TUBB, TUBB2A, TUBB4A, UAP1, UBAC1, UBAP2L, UBE2L3, UBE2R2, UBE2SP1, UBE2V1, UBE4A, UBQLN4, UHMK1, USP22, USP9X, UTP4, VAMP8, VANGL2, VAPA, VAT1, VCX, VCX3A, VCX3B, VDAC3,
VPS25, VSTM4, WBP11, WEE1, WIPF3, WWC2, XAGE1A, XAGE1B, XPO5, XRCC5, YLPM1, YWHAE, ZBED10P, ZFPM1, ZMYM3, ZNF254, ZNF257, ZNF506, ZNF512, ZNF609, ZNF672, ZPR1

Gene list: PU.1 K562 Overexpression GSE74999
Study: GSE74999
